# BD-63-KJ69_0.1uM

Organism: Homo sapiens
Source: Harmonizome dataset NIBR DRUG-seq U2OS MoA Box Gene Expression Profiles
Set type: drug perturbation
Association: gene-drug perturbation associations by differential expression of gene following drug perturbation
Measurement: gene expression by RNA-seq

Dose=0.1uM, Calcipotriene, Vitamin D analog targeting BGLAP, VDR (Novartis, 5288783)

Increased expression (54):
GNG5, MYL2, TRMT112, EIF3F, RPS15, ALDH7A1, KRT18, SNRPA, THOC6, SNX8, NDUFA11, BOP1, DNAJC8, TIMM17B, RPL37A, RPS7, TAGLN, BLVRB, VIM, PSMB3, SCO2, RPS5, COX6B1, BCAR1, CCNE1,
ATOX1, PCOLCE, LGALS1, KRT81, MICALL2, CYP24A1, PGRMC2, DDIT4, NDUFB10, LRFN4, RPS9, PKMYT1, SERP1, SNRPD2, COX4I1, S100A6, EIF5AL1, MAPKAPK2, GPC1, TLCD2, CDC16, TNNI3, RPL15, RPL18A, KISS1,
TMEM147, NDUFA13, NAT9, RPL18

Decreased expression (124):
DHRS2, TAF11, MED14, TLNRD1, ACTG1, GLRX5, HNRNPAB, ELMO2, GLRX, APEX1, MT2A, CYTH1, DPH3, CTSB, ERH, SERF2, CTPS1, SLC35B1, TMEM258, UXT, NBDY, DUSP12, FASTKD2, ID1, PDS5A,
MOCS3, MT1E, VPS4B, RILPL2, MRPL57, POLR3C, TPTEP2-CSNK1E, WBP2, YWHAH, BTN3A3, TRIM35, FBXO25, ATP6V1G1, EIF1, NKX2-5, RPS19BP1, ZFP64, PYGO2, EPB41L1, RBM3, RPL4, RPP30, STYX, TMEM167B, CHCHD3,
PTDSS1, HNRNPA2B1, GLCE, OAF, GSTK1, TNS1, HIKESHI, APPBP2, NRAS, HAX1, MRPL43, CNOT7, RSPO4, EIF5B, RC3H2, TPI1, TPT1, UBE3A, JPT2, GPX4, SH2B3, DYNLL1, JTB, LTAP1, FUCA2,
FHL2, ST20-MTHFS, DEXI, BTN2A1, HNRNPDL, COX14, TNIP2, ATXN1L, PPA2, ENO2, ARPC1A, TK1, WIPI2, TPX2, IGF2BP2, GALNT10, RAB43, RAB5IF, DCAF10, COPRS, FARSB, PRIM2, SUCLG1, DDX27, UBAC2,
RBM28, MTCH1, SUMO2, PIM3, P4HTM, DTD1, PSMC5, FTH1, ENO1, PKN1, COA4, KIF23, ARL4D, RHOC, EIF3I, IER3, MCM3AP, CCDC43, CCDC6, ELAVL1, WDR45B, USP5, SLF2, RASGEF1C

Link: https://pubchem.ncbi.nlm.nih.gov/compound/5288783
